# GPR101 knockdown 96h HEPG2

Organism: Homo sapiens
Source: Enrichr library L1000 Kinase and GPCR Perturbations
Set type: genes differentially expressed after knockdown, knockout, mutation or overexpression of the named gene
Resource: https://clue.io/

Up-regulated or higher (300):
EPPIN, SLC15A1, TTC33, OR2B6, COASY, NF2, SNIP1, RPL7A, INHBA, HOXA1, STAM2, MIER2, UCN, TRAPPC6A, EIF3F, RYBP, OR6A2, PRKX, SYN1, LOC79015, WDR74, CNOT8, TSHZ2, PLCB1, HK3,
MUC7, CHAT, NEUROG3, AKAP13, RPRD2, KLHL18, SPIDR, PIN1P1, PAPOLG, RPS3A, TAPT1, HYDIN, WNT7A, MYT1, CAMK1G, URB1, DYSF, GPR88, MTO1, BRAP, RINT1, CYP2C18, TNFRSF9, CHD4, MED31,
MAP3K13, P4HB, MX2, BIN2, DDN, HIF3A, ELP6, EVI5, DGKE, TRIM21, GADD45A, GPX5, CDC37, RBMXL2, SAMD4A, SPTBN5, NINJ1, ACTL7B, KCTD9, NACA4P, HSD3B1, CRY2, RGS7, H2BC14, CCDC102B,
UBA52, H4C13, BCL2, TYK2, QSER1, SECISBP2L, ZNF224, LUZP2, SHC3, LCMT2, DOCK5, KCNE2, PPP4R3A, WNT1, KAT6B, TOX, SPTSSA, LOC100506571, RIN3, MTR, CD209, MYL12A, LILRA5, ADAM22, SH3BP4,
PKN2, PSG1, STX11, RUNDC3B, ZNF467, ZNF669, MINDY3, MRPL39, SUZ12P1, NDUFS8, MST1L, FBL, KPLCE, RWDD3, FOXD2, TMX2, RLBP1, BBS7, BRINP2, C6, PREPL, ID2B, PDE8A, ZNF223, CCDC40,
MAP2, HSP90AB1, ZIC4, ASIC2, NAA35, ALLC, RBM10, CLINT1, TPT1P8, GPATCH2L, TRIP11, IZUMO4, ZNF287, RIGI, NLGN4X, OSGIN2, EDDM3A, TTC9, INPP1, ADAM28, ACAD8, SYBU, SDC2, ZBTB20, ANGEL1,
WSCD2, TNFSF18, LRRC37A3, QPCTL, LOC100287483, LY6G6E, KIF5A, XPNPEP3, TMT1A, P4HA1, PTPN14, TMEM222, REG3A, FGF23, GRTP1, SLC12A6, PCNX2, N4BP2L2-IT2, STAT5A, ALKBH1, BTN2A1, PCDHB1, SPATA31C2, TRIM8, BAGE,
HRC, GRK5, INSL3, NDUFV1, FEM1C, NAALADL1, IL15, ANKH, RRP12, PHAF1, APAF1, PTGFR, GUCY2D, ACTA2, ELAC1, AP4S1, PER3, SIX2, HTR1A, SMAD4, TMA16, PSMC1, REPS1, IRS4, EPB41L5,
NAV3, SIVA1, TOX4, NPC1L1, AGRP, RAB27A, RABGGTB, DCAF17, RAP1A, ANXA2P1, CHIA, IQSEC3, RAB33B, CEACAM21, HES2, FBXO41, RPL18, ATG10, PABPC3, DTNA, CADPS, ADAM7, AMBRA1, ITPK1, PMAIP1,
TPD52L2, BLZF1, PISD, MCPH1, RPS23, ULK4, C6orf62, SPOCK2, CSGALNACT2, MMP25, ATP5PO, KLHL12, RTCA, CREB5, ABCD3, NMT2, FPR2, CACNA2D3, SLIT3, ZNF211, IL33R, RPGR, AFG2B, ATP1A2, CYRIA,
ZC3H14, SNHG32, ZNF460, ACKR2, CPLANE2, RBM26, FSCN3, DR1, TAF13, ARPC2, SUGP1, HUWE1, UBC, PEX16, RPL8, RGS20, SPANXC, GDNF, ZKSCAN5, ZFAND6, FAM120A, OLAH, PLA2G10, DGKZ, SAT1,
MDM2, DEFB126, GP6, PRKAB2, TMOD2, LGI1, DYM, HDLBP, SERP1, OCLM, NUP160, MTSS2, GSN-AS1, HS3ST3B1, GCGR, MATN3, NCF4, RPUSD2, TMSB4Y, AZI2, LENEP, RANBP17, DUX4L8, SLC66A2, NPY2R

Down-regulated or lower (300):
OTOF GTF3C1 CDK5R2 KCTD17 PRAMEF10 SSH1 TRPM3 PRDM5 PRPH2 PIK3R5 LARP4B RAB8A C2CD5 RRM1 NSFL1C KAT8 NSMAF SPHK2 BTBD2 CHRD DVL3 LOC100129648 SEMA6D C1orf159 GLP1R
PDIA6 PRCP TUT1 HLA-DPB1 GIPR AARS1 KCNA5 MRNIP IGHG1 CACNG4 ABCC10 UBE4B STMN1 CNGB1 RPN1 RPP30 SETDB1 TRIT1 SETMAR CACNA1I PTGDS SFI1 METTL9 ACVR1B CASC3
ZBTB39 R3HDM1 SLC19A1 LINC03124 RACGAP1 RAD51D C1QTNF1 WDR13 SLC16A8 TMCC2 MAP1LC3B TEC TAFAZZIN STAP2 C6orf47 ALG12 CDHR1 HPS4 CHFR KIR2DL5A CRNN CETN1 TMEM209 TSPAN32 EPN1
MPPED1 CNTN6 FGF6 GNAS CD160 LRCH1 CLCN7 DUS1L LEFTY2 SDC1 TRAPPC9 RHOT2 FZR1 ZNF207 ZNF862 LOC282997 GRM1 CRYGB BRCC3 KCNA3 KIFC1 STMN4 THUMPD1 GRN CIAPIN1
RECQL5 PLEKHA5 SCAF11 CPNE6 BARX2 ABCF3 ERO1A SCN1B CUL2 LIPT1 CREBZF NTAN1 FAM66D MAS1 RITA1 MYH14 NFATC2IP CHRNG POLD3 MIOS H3C6 CLSTN2 ZNF586 NSUN5P2 DNAAF1
HERC3 TMEM109 TBX4 RNF128 STX4 SLC5A2 MRPS12 FOXN3-AS2 HTR6 POLR1D IGF1R FAM131A C11orf71 GYS1 PIMREG MAP1S DRC4 C13ORF41 GP1BB SMAD5 RGS11 ALK DPP4 PXDN CEP131
KCNJ6 ZNF37BP TBX21 ATP10A SQSTM1 EIF2AK2 ZNF507 GAGE1 DYNC1I2 TNK2 TPP1 DLG4 IHH DPH2 PBRM1 SIPA1L3 SLC35A3 HLA-DOB CLDN17 FUT5 GPR52 DCTN2 ASMT MAGEF1 RAB11FIP5
GPSM2 RRP9 TOR3A INA ATP6V1F S100A13 ZNF263 VGLL4 IRX5 POLR3K ASCC1 P3H4 H2BC13 TCL6 SNRNP25 MEA1 VASH2 WRAP53 PLD1 HNF4A BCKDK ERF RAB26 BICDL1 CDK10
OSGEPL1 MAP2K3 CTCF FUT3 PKD1 TRIM3 PKP3 ACAD10 KCNJ5 MRC2 RPS29 CDH22 TUBD1 MPST SLC22A6 PHLPP2 NCAPG2 NPHS1 KLK12 MAPK8IP3 RCE1 ITGB5 TNS4 VPS35L FER1L4
LIMS2 LOC79999 ZNF692 AGAP2 IGLL3P TSR2 ZCCHC14 BRF1 DNAJA3 KRT23 DUS4L CTSD OR5I1 UAP1L1 CD3D ATRX IL2RA RABEP2 FABP2 OR1A1 ALG3 RNF187 NPDC1 PRPSAP1 ZNF764
WWOX KCNK7 SH3BGRL3 PCBD1 TRMT61A CREB3 SIX5 NECTIN1 FGD1 JMJD6 PTPN1 LMX1B NDUFB4 ARFRP1 HGH1 SNTA1 PFKFB4 IRF2 AEBP1 PLXNB1 ZBTB22 GARS1 PGBD5 FAM234B ELP1
ACP2 ZNF536 GMPPB HGD KRTAP5-9 FLT3 ZNF672 BBC3 TEX10 MLH1 VCX2 COX8A MTNR1B PCYT1B STAU1 PKNOX1 FAAH ELAVL3 YIF1B GPR162 CCN2 ZFPL1 BAIAP3 SGCD APC2
